Organism: Homo sapiens
Source: Enrichr library LINCS L1000 Chem Pert
Set type: genes differentially expressed after treatment with a drug or compound
Resource: https://clue.io/

Up-regulated or higher (37):
- ALOX5AP (arachidonate 5-lipoxygenase activating protein)
- ANKRD12 (ankyrin repeat domain 12)
- APMAP (adipocyte plasma membrane associated protein)
- ARF6 (ARF GTPase 6)
- ARHGAP28 (Rho GTPase activating protein 28)
- ASIC2 (acid sensing ion channel subunit 2)
- CA12 (carbonic anhydrase 12)
- CACYBP (calcyclin binding protein)
- CD81 (CD81 molecule)
- CDC14B (cell division cycle 14B)
- CDK2AP1 (cyclin dependent kinase 2 associated protein 1)
- CFAP45 (cilia and flagella associated protein 45)
- CHERP (calcium homeostasis endoplasmic reticulum protein)
- CIZ1 (CDKN1A interacting zinc finger protein 1)
- CLCN7 (Cl-/H+ antiporter 7)
- CLPX (caseinolytic mitochondrial matrix peptidase chaperone subunit X)
- CLTA (clathrin light chain A)
- COPZ1 (coat protein complex I subunit zeta 1)
- DLGAP1 (DLG associated protein 1)
- DSG2 (desmoglein 2)
- DYNLT3 (dynein light chain Tctex-type 3)
- EPRS1 (glutamyl-prolyl-tRNA synthetase 1)
- FBXO9 (F-box protein 9)
- GMNN (geminin DNA replication inhibitor)
- HLA-DRA (major histocompatibility complex, class II, DR alpha)
- ITGA2 (integrin subunit alpha 2)
- KLHL9 (kelch like family member 9)
- LMF2 (lipase maturation factor 2)
- NAXD (NAD(P)HX dehydratase)
- NOTCH1 (notch receptor 1)
- NR4A3 (nuclear receptor subfamily 4 group A member 3)
- TMEM230 (transmembrane protein 230)
- VIPAS39 (VPS33B interacting protein, apical-basolateral polarity regulator, spe-39 homolog)
- ZWILCH (zwilch kinetochore protein)
- ZWINT (ZW10 interacting kinetochore protein)
- ZXDB (zinc finger X-linked duplicated B)
- ZXDC (ZXD family zinc finger C)

Down-regulated or lower (13):
- KNOP1 (lysine rich nucleolar protein 1)
- DPY19L2P2 (DPY19L2 pseudogene 2)
- DKK3 (dickkopf Wnt signaling pathway inhibitor 3)
- DEPDC5 (DEP domain containing 5, GATOR1 subcomplex subunit)
- XBP1 (X-box binding protein 1)
- GAR1 (GAR1 ribonucleoprotein)
- ESS2 (ess-2 spliceosome associated protein)
- FMO2 (flavin containing dimethylaniline monoxygenase 2)
- NALF2 (NALCN channel auxiliary factor 2)
- EGR1 (early growth response 1)
- EXO5 (exonuclease 5)
- RNH1 (ribonuclease/angiogenin inhibitor 1)
- FEV (FEV transcription factor, ETS family member)

Set: CPC005 HA1E 24H-fluphenazine dihydrochloride-10.0
